LJP006 BT20 3H-A443654-1.11
Homo sapiens, Enrichr library LINCS L1000 Chem Pert

Set type: genes differentially expressed after treatment with a drug or compound
Resource: https://clue.io/

Up-regulated or higher (25):
SCNN1A VCAN PAM BDH2 MSLN IGFBP2 LAPTM4B GPM6A MGLL LTBP4 WDTC1 DPYSL2 COL4A5 ROGDI DNAJC12 IFI6 ISG15 RRP12 NREP PAPSS2 CRABP2 FKBP1A PON2 MOXD1 POLE2

Down-regulated or lower (54):
- SCAF8 (SR-related CTD associated factor 8)
- SLAMF7 (SLAM family member 7)
- UBE2C (ubiquitin conjugating enzyme E2 C)
- OLFM1 (olfactomedin 1)
- JUN (Jun proto-oncogene, AP-1 transcription factor subunit)
- MEPCE (methylphosphate capping enzyme)
- CCN2 (cellular communication network factor 2)
- APOLD1 (apolipoprotein L domain containing 1)
- MAD2L1BP (MAD2L1 binding protein)
- EFNA1 (ephrin A1)
- TM4SF1 (transmembrane 4 L six family member 1)
- RAE1 (ribonucleic acid export 1)
- TUBB4B (tubulin beta 4B class IVb)
- ATP1B1 (ATPase Na+/K+ transporting subunit beta 1)
- IER2 (immediate early response 2)
- LTF (lactotransferrin)
- F2RL1 (F2R like trypsin receptor 1)
- PERP (p53 apoptosis effector related to PMP22)
- HMOX1 (heme oxygenase 1)
- HSPA1A (heat shock protein family A (Hsp70) member 1A)
- HES1 (hes family bHLH transcription factor 1)
- TBPL1 (TATA-box binding protein like 1)
- FOSL1 (FOS like 1, AP-1 transcription factor subunit)
- SFN (stratifin)
- NXT1 (nuclear transport factor 2 like export factor 1)
- CDCA4 (cell division cycle associated 4)
- KRT5 (keratin 5)
- ZFP36 (ZFP36 zinc finger CCCH-type)
- TBP (TATA-box binding protein)
- GUCY1A1 (guanylate cyclase 1 soluble subunit alpha 1)
- SLC20A1 (solute carrier family 20 member 1)
- CCN1 (cellular communication network factor 1)
- RBM15 (RNA binding motif protein 15)
- TIPARP (TCDD inducible poly(ADP-ribose) polymerase)
- MRPS2 (mitochondrial ribosomal protein S2)
- DLC1 (DLC1 Rho GTPase activating protein)
- DNAJB1 (DnaJ heat shock protein family (Hsp40) member B1)
- IER3 (immediate early response 3)
- SNAI2 (snail family transcriptional repressor 2)
- CDKN1A (cyclin dependent kinase inhibitor 1A)
- CDC25A (cell division cycle 25A)
- GDF15 (growth differentiation factor 15)
- FZD7 (frizzled class receptor 7)
- ANGPT1 (angiopoietin 1)
- SOX9 (SRY-box transcription factor 9)
- DUSP5 (dual specificity phosphatase 5)
- NRN1 (neuritin 1)
- ADM (adrenomedullin)
- ZNF750 (zinc finger protein 750)
- BTG2 (BTG anti-proliferation factor 2)
- AURKA (aurora kinase A)
- MSH6 (mutS homolog 6)
- CADM1 (cell adhesion molecule 1)
- MCL1 (MCL1 apoptosis regulator, BCL2 family member)
